Organism: Homo sapiens
Source: CM4AI KOLF21J CRISPRi Gene Perturbation Atlas, Harmonizome

Up-regulated genes (213):
ABCA12, ADGB, AKT1, ALDH3B1, ALK, ALS2CL, ANKRD33, AP3S2, APOBEC3F, APOC2, ARC, ART4, ASB12, ATP13A5, BCLAF3, BHLHE40, BTBD19, C1orf105, C1orf185, C5orf46, CASP4, CCDC38, CCER2, CCL25, CCNE2,
CCNO, CCR1, CDH22, CDHR5, CEP295, CHCHD4, CHP2, CHRNA1, CIMAP2, CIMIP4, CIROZ, CKAP5, CLDN5, CNDP1, COL4A6, CRTAM, CRYBA1, CTAGE1, CXCL13, CYP3A4, CYSRT1, DBI, DCSTAMP, DDX43, DIAPH2,
DOK7, DPF3, DRD2, EBLN2, EFCAB12, EFCAB3, ELOA2, ELOVL4, ELP4, EMP1, EPHX1, EPOP, EPX, ERAS, FAM187B, FAM204A, FBRS, FRZB, GALNT15, GDF6, GFY, GGN, GPR21, GPR62, GPR75,
GSTT2, GTF3C6, H4C9, HCST, HMGB4, HS3ST6, IL2RB, INHA, INIP, INSM1, KCNE1, KCNRG, KISS1, KLHL1, KPTN, KRT80, L3MBTL3, LBHD1, LHFPL7, LRRC53, LTC4S, LY6S, LYST, MAG, MAGEC3,
MCF2L, MED18, MESP2, METTL15, MILR1, MRPL42, MRS2, MST1R, MSX2, MUC17, MUSTN1, MYH13, MYOM3, NFAM1, NFIX, NIPAL4, NKX3-1, NLRP3, NOTCH2NLR, NOTUM, NOX1, NPIPA5, NPIPB9, NPPC, NRGN,
NUDCD2, NUDT18, OR2A1, OR2AJ1, P2RY13, PAX8, PCDH12, PGA5, PHGDH, PIEZO2, PIGZ, PISD, PLA2G1B, PLA2G2A, PLAG1, PLCD4, PLCZ1, PNPLA1, PRKACB, PROCR, PRPH, PRSS36, PSKH2, PSMA8, RAB40A,
RAC1, RAD51AP2, REC114, RELN, RIMBP2, RLN3, ROPN1L, RPL39, RPL5, RPS6, RUFY4, RUNX3, SCNN1D, SEL1L2, SERF1B, SERPINB8, SERPINC1, SFR1, SIM2, SLC22A9, SLC26A9, SLC2A5, SLC49A3, SLC5A8, SLC6A13,
SLC6A17, SLC7A8, SLCO2B1, SMIM47, SOHLH2, SOX1, SP100, SPEF2, SPON2, SQOR, SRPRA, TAS2R50, TCAP, TCP11X2, TEX52, THBD, TICAM1, TMEM179, TMEM275, TMEM86A, TMOD1, TMPRSS6, TNFRSF19, TNFRSF6B, TNMD,
TPBGL, TPSB2, TRIM17, TRIM39, TSLP, VN1R1, VWA5B2, ZBTB3, ZMYND15, ZNF396, ZNF541, ZPLD1, ZZEF1

Silenced gene: KCNK17
